# CPC014 NPC 24H-BRD-K10906552-10.0

Organism: Homo sapiens
Source: Enrichr library LINCS L1000 Chem Pert
Set type: genes differentially expressed after treatment with a drug or compound
Resource: https://clue.io/

Up-regulated or higher (54):
- ABHD2 (abhydrolase domain containing 2, acylglycerol lipase)
- ADD3 (adducin 3)
- AKAP13 (A-kinase anchoring protein 13)
- ALG12 (ALG12 alpha-1,6-mannosyltransferase)
- ANKRD12 (ankyrin repeat domain 12)
- ANKRD2 (ankyrin repeat domain 2)
- AQP7 (aquaporin 7)
- ASS1 (argininosuccinate synthase 1)
- BCL6 (BCL6 transcription repressor)
- CALCRL (calcitonin receptor like receptor)
- CDC42EP4 (CDC42 effector protein 4)
- CFAP68 (cilia and flagella associated protein 68)
- CLN3 (CLN3 lysosomal/endosomal transmembrane protein, battenin)
- COL4A3 (collagen type IV alpha 3 chain)
- COMMD8 (COMM domain containing 8)
- CSK (C-terminal Src kinase)
- CTSE (cathepsin E)
- CTSL (cathepsin L)
- CUL4B (cullin 4B)
- CXCR4 (C-X-C motif chemokine receptor 4)
- CYP2R1 (cytochrome P450 family 2 subfamily R member 1)
- EP300 (EP300 lysine acetyltransferase)
- FAM234B (family with sequence similarity 234 member B)
- GABRA6 (gamma-aminobutyric acid type A receptor subunit alpha6)
- H2BC8 (H2B clustered histone 8)
- HTR3A (5-hydroxytryptamine receptor 3A)
- HTR5A (5-hydroxytryptamine receptor 5A)
- HUS1 (HUS1 checkpoint clamp component)
- IGF1R (insulin like growth factor 1 receptor)
- IL21R (interleukin 21 receptor)
- INF2 (inverted formin 2)
- INHBE (inhibin subunit beta E)
- ITGB4 (integrin subunit beta 4)
- ITGBL1 (integrin subunit beta like 1)
- KAZN (kazrin, periplakin interacting protein)
- KNL1 (kinetochore scaffold 1)
- KRT19P2 (keratin 19 pseudogene 2)
- LOX (lysyl oxidase)
- MBNL1 (muscleblind like splicing regulator 1)
- MIS18A (MIS18 kinetochore protein A)
- MLEC (malectin)
- NPAS1 (neuronal PAS domain protein 1)
- OR10J1 (olfactory receptor family 10 subfamily J member 1)
- OTOF (otoferlin)
- PLIN3 (perilipin 3)
- PNLIPRP2 (pancreatic lipase related protein 2 (gene/pseudogene))
- PPP1R14B (protein phosphatase 1 regulatory inhibitor subunit 14B)
- PPP2R5D (protein phosphatase 2 regulatory subunit B'delta)
- PWP1 (PWP1 homolog, endonuclein)
- RBMS1 (RNA binding motif single stranded interacting protein 1)
- SRCAP (Snf2 related CREBBP activator protein)
- TBC1D1 (TBC1 domain family member 1)
- UBR7 (ubiquitin protein ligase E3 component n-recognin 7)
- XK (X-linked Kx blood group antigen, Kell and VPS13A binding protein)

Down-regulated or lower (24):
P4HA2, CEP83, EI24, CALM1, ARF1, ODR4, LHX1, FASTKD1, NPM1, CRBN, ALDH18A1, DCAF8, DTNB, WDR26, ARHGAP25, CMAS, AGXT, ANK1, RASGRP2, CMA1, IGFBP1, CD7, CIB2, CAPRIN2
